# LJP005 MCF10A 3H-CGP-60474-0.37

Organism: Homo sapiens
Source: Enrichr library LINCS L1000 Chem Pert
Set type: genes differentially expressed after treatment with a drug or compound
Resource: https://clue.io/

Up-regulated or higher (68):
- ADD3 (adducin 3)
- ALCAM (activated leukocyte cell adhesion molecule)
- ALDOC (aldolase, fructose-bisphosphate C)
- APOBEC3B (apolipoprotein B mRNA editing enzyme catalytic subunit 3B)
- ATP6AP1 (ATPase H+ transporting accessory protein 1)
- BCAS3 (BCAS3 microtubule associated cell migration factor)
- BLNK (B cell linker)
- CD47 (CD47 molecule)
- CETN2 (centrin 2)
- CFB (complement factor B)
- CHEK2 (checkpoint kinase 2)
- COL6A1 (collagen type VI alpha 1 chain)
- COMP (cartilage oligomeric matrix protein)
- CSGALNACT1 (chondroitin sulfate N-acetylgalactosaminyltransferase 1)
- CSRP2 (cysteine and glycine rich protein 2)
- CTTN (cortactin)
- CXCL5 (C-X-C motif chemokine ligand 5)
- FCGBP (Fc gamma binding protein)
- FKBP3 (FKBP prolyl isomerase 3)
- GALNT1 (polypeptide N-acetylgalactosaminyltransferase 1)
- GAS6 (growth arrest specific 6)
- GJA1 (gap junction protein alpha 1)
- GPM6B (glycoprotein M6B)
- HOXC6 (homeobox C6)
- HSD17B4 (hydroxysteroid 17-beta dehydrogenase 4)
- IFITM1 (interferon induced transmembrane protein 1)
- IFT57 (intraflagellar transport 57)
- IGFBP2 (insulin like growth factor binding protein 2)
- LTBP3 (latent transforming growth factor beta binding protein 3)
- MAGEA3 (MAGE family member A3)
- MAGEA6 (MAGE family member A6)
- MAN1A1 (mannosidase alpha class 1A member 1)
- MDFIC (MyoD family inhibitor domain containing)
- MLF1 (myeloid leukemia factor 1)
- NID2 (nidogen 2)
- NMU (neuromedin U)
- NPR3 (natriuretic peptide receptor 3)
- NREP (neuronal regeneration related protein)
- NTS (neurotensin)
- NUCB1 (nucleobindin 1)
- OLFM1 (olfactomedin 1)
- OSBPL9 (oxysterol binding protein like 9)
- PAK1 (p21 (RAC1) activated kinase 1)
- PAPSS1 (3'-phosphoadenosine 5'-phosphosulfate synthase 1)
- PCOLCE (procollagen C-endopeptidase enhancer)
- PLBD1 (phospholipase B domain containing 1)
- PYCARD (PYD and CARD domain containing)
- RCN3 (reticulocalbin 3)
- RETREG1 (reticulophagy regulator 1)
- RHOQ (ras homolog family member Q)
- SDC2 (syndecan 2)
- SELENOW (selenoprotein W)
- SHANK2 (SH3 and multiple ankyrin repeat domains 2)
- SLC1A1 (solute carrier family 1 member 1)
- STC1 (stanniocalcin 1)
- STEAP1 (STEAP family member 1)
- TBX2 (T-box transcription factor 2)
- TCTN1 (tectonic family member 1)
- TFPI (tissue factor pathway inhibitor)
- TGFBI (transforming growth factor beta induced)
- TMEM45A (transmembrane protein 45A)
- TNNC1 (troponin C1, slow skeletal and cardiac type)
- TPGS2 (tubulin polyglutamylase complex subunit 2)
- TPM1 (tropomyosin 1)
- TUSC3 (tumor suppressor candidate 3)
- UCHL1 (ubiquitin C-terminal hydrolase L1)
- VWA5A (von Willebrand factor A domain containing 5A)
- ZSCAN18 (zinc finger and SCAN domain containing 18)

Down-regulated or lower (154):
DDX28, HOXA1, CCL19, ZCCHC2, DUSP5, CEBPB, SLC35D1, TGFBR3, CDCA4, CDKN1B, SERTAD2, FBXO34, DUSP2, DDIT4, AURKA, CKS2, CDK17, HNMT, SMG8, RBM7, GPR171, ETS2, LDLR, DUSP6, TGIF1,
PTP4A1, SGK1, SERPINE1, TP53BP2, GADD45B, GCH1, HES1, GEM, RBM15, CHERP, POLR1C, SCAF8, SLC30A1, PELO, RGS2, TM4SF1, IER3, JUND, CCNF, XBP1, ARID4B, CLP1, DYRK2, SDC4, EIF5,
B4GALT5, GSPT2, MTCL1, NFKBIA, ADO, KRT14, CEBPD, DNAJB1, CXCL14, VEGFA, PHLDA1, AHNAK2, TICAM1, HOPX, WDR82, SUV39H1, SYNJ2, SLC5A3, DUSP1, ATXN7, FASTKD5, TLE1, UPP1, ATF3, MYC,
TSC22D3, PDGFA, ZFP36, URB2, CCNA2, PTPRO, SLC20A1, NFIL3, PEG10, FEM1B, RHOB, TOB1, RPP38, ADH1B, RIN2, CCN1, MAFF, MAD2L1BP, RFTN1, ZNF22, THBS1, PARP2, LDHB, IER5, F3,
ADRB2, BTG2, MCL1, SERPINA1, NRIP1, SCGB2A1, NNMT, FN1, SPOCK1, ZFP36L1, PELI1, MAT2A, HOXA5, ZNF217, KCTD12, IER2, DUSP4, HTR2B, JAG1, GADD45A, RRS1, UPF1, FOSL1, YTHDF1, WEE1,
NCK1, ADM, MIR22HG, SPRY1, PGRMC2, CD24, TSC22D2, ZFP36L2, GDF15, CDC25A, SPRED2, DNAJA3, ZFAND5, SPRY2, NXT1, PTGER4, KCNE4, BCL6, CDKN2AIP, TFAP2A, INTS6, MSL2, TIPARP, PLAGL2, NET1,
MARCKS, EGR1, ZCCHC8, PFKFB3
